Organism: Homo sapiens
Source: Harmonizome dataset DeepCoverMOA Drug Mechanisms of Action
Set type: drug perturbation
Association: gene-small molecule associations by differential expression of gene following small molecule perturbation
Measurement: protein expression by mass spectrometry

High expression (100):
- JAK3 (Janus kinase 3)
- PIP (prolactin induced protein)
- AZGP1 (alpha-2-glycoprotein 1, zinc-binding)
- CEP128 (centrosomal protein 128)
- CYBA (cytochrome b-245 alpha chain)
- FDFT1 (farnesyl-diphosphate farnesyltransferase 1)
- ADCY10 (adenylate cyclase 10)
- KMT2B (lysine methyltransferase 2B)
- CYP24A1 (cytochrome P450 family 24 subfamily A member 1)
- PRKRIP1 (PRKR interacting protein 1)
- ELFN1 (extracellular leucine rich repeat and fibronectin type III domain containing 1)
- MT1E (metallothionein 1E)
- PCNX1 (pecanex 1)
- MFAP3 (microfibril associated protein 3)
- SPHK2 (sphingosine kinase 2)
- MT2A (metallothionein 2A)
- FERRY3 (FERRY endosomal RAB5 effector complex subunit 3)
- CNNM1 (cyclin and CBS domain divalent metal cation transport mediator 1)
- PRELID3B (PRELI domain containing 3B)
- SLC1A4 (solute carrier family 1 member 4)
- PNKD (PNKD metallo-beta-lactamase domain containing)
- ORMDL1 (ORMDL sphingolipid biosynthesis regulator 1)
- DHDDS (dehydrodolichyl diphosphate synthase subunit)
- ATP9B (ATPase phospholipid transporting 9B)
- MT1L (metallothionein 1L (pseudogene))
- TBC1D17 (TBC1 domain family member 17)
- ADCK1 (aarF domain containing kinase 1)
- IQGAP2 (IQ motif containing GTPase activating protein 2)
- PGPEP1 (pyroglutamyl-peptidase I)
- NQO1 (NAD(P)H quinone dehydrogenase 1)
- PCK2 (phosphoenolpyruvate carboxykinase 2, mitochondrial)
- RTN4R (reticulon 4 receptor)
- MT1X (metallothionein 1X)
- MITD1 (microtubule interacting and trafficking domain containing 1)
- MDM2 (MDM2 proto-oncogene)
- TMEM135 (transmembrane protein 135)
- PIP4P2 (phosphatidylinositol-4,5-bisphosphate 4-phosphatase 2)
- PRPF38A (pre-mRNA processing factor 38A)
- ETV6 (ETS variant transcription factor 6)
- GRB10 (growth factor receptor bound protein 10)
- DHRS3 (dehydrogenase/reductase 3)
- SLC67A1 (solute carrier family 67 member 1)
- TNFRSF12A (TNF receptor superfamily member 12A)
- ZNF646 (zinc finger protein 646)
- SLC7A11 (solute carrier family 7 member 11)
- IL10RB (interleukin 10 receptor subunit beta)
- MICU2 (mitochondrial calcium uptake 2)
- INO80E (INO80 complex subunit E)
- ATP9A (ATPase phospholipid transporting 9A)
- BCO2 (beta-carotene oxygenase 2)
- ARSB (arylsulfatase B)
- RAB5B (RAB5B, member RAS oncogene family)
- SP140L (SP140 like nuclear body protein)
- FLNB (filamin B)
- MBLAC2 (metallo-beta-lactamase domain containing 2)
- MLXIPL (MLX interacting protein like)
- ABHD15 (abhydrolase domain containing 15)
- PHLDB3 (pleckstrin homology like domain family B member 3)
- LSM11 (LSM11, U7 small nuclear RNA associated)
- PLEKHB1 (pleckstrin homology domain containing B1)
- KMT5A (lysine methyltransferase 5A)
- MPDU1 (mannose-P-dolichol utilization defect 1)
- TRIM2 (tripartite motif containing 2)
- LAMA5 (laminin subunit alpha 5)
- PSPH (phosphoserine phosphatase)
- LIPA (lipase A, lysosomal acid type)
- TMUB2 (transmembrane and ubiquitin like domain containing 2)
- COMMD9 (COMM domain containing 9)
- COX16 (cytochrome c oxidase assembly factor COX16)
- NIT1 (nitrilase 1)
- METTL22 (methyltransferase 22, Kin17 lysine)
- SMAD3 (SMAD family member 3)
- VSIR (V-set immunoregulatory receptor)
- RNF170 (ring finger protein 170)
- YPEL5 (yippee like 5)
- RAPGEF2 (Rap guanine nucleotide exchange factor 2)
- TTC3 (tetratricopeptide repeat domain 3)
- FAM120C (family with sequence similarity 120 member C)
- TMEM242 (transmembrane protein 242)
- SFXN2 (sideroflexin 2)
- ARL6 (ARF like GTPase 6)
- PRELID1 (PRELI domain containing 1)
- TEN1 (TEN1 subunit of CST complex)
- PCDH1 (protocadherin 1)
- DNAJC25 (DnaJ heat shock protein family (Hsp40) member C25)
- MED22 (mediator complex subunit 22)
- EFNB1 (ephrin B1)
- FAM110C (family with sequence similarity 110 member C)
- ALG2 (ALG2 alpha-1,3/1,6-mannosyltransferase)
- FAM8A1 (family with sequence similarity 8 member A1)
- GPRC5C (G protein-coupled receptor class C group 5 member C)
- CNOT6L (CCR4-NOT transcription complex subunit 6 like)
- PNPLA2 (patatin like domain 2, triacylglycerol lipase)
- PSAT1 (phosphoserine aminotransferase 1)
- SIGIRR (single Ig and TIR domain containing)
- SLFN5 (schlafen family member 5)
- KIAA0513 (KIAA0513)
- AURKAIP1 (aurora kinase A interacting protein 1)
- ANTXR1 (ANTXR cell adhesion molecule 1)
- TMEM179B (transmembrane protein 179B)

Low expression (97):
FUNDC1, MAZ, ALMS1, TSPAN31, PPP1R15B, SLC43A3, AFAP1L1, FBXO31, GCH1, TSPAN5, CALU, MAST1, GALNT13, TMEM200A, DUSP5, TPM4, NUCB1, MACC1, PPTC7, FAR1, FCHO1, FADS1, AMDHD1, CACNA2D2, ANKRD10,
CUEDC2, UBE2C, TOB1, C2orf76, NBR1, POLR1H, SAYSD1, WLS, KIAA1958, PIGQ, MTRR, TMX2, JPT1, TP73, SLC6A8, CABLES2, RBX1, USP27X, ISCA2, ZWINT, ZDHHC2, CIC, TMEM259, ADAM19, CCNA2,
PDZD11, MRFAP1, C19orf25, VMP1, AEN, ANGPTL4, MTG2, ZRANB1, ZDHHC3, UBQLN2, PARP8, KITLG, TMEM248, CRCP, TLR9, BAG3, GINS4, SACK1D, POP5, PIGO, KCTD5, SCD, PET117, RAD51, MYNN,
HLA-E, LYSMD2, SGTA, RCE1, NARF, MAP3K21, TINAGL1, TPM3, NAP1L1, GMNN, RNF166, HAUS7, KAT7, CLK4, RASGRP2, XTBD1, ADSS1, CCNB1, DNAAF2, CCNDBP1, EME1, CELF1

Set: A-317491
Link: https://pubchem.ncbi.nlm.nih.gov/compound/9829395
